# NHEJ1

Organism: Homo sapiens
Source: CM4AI KOLF21J CRISPRi Gene Perturbation Atlas, Harmonizome

Up-regulated genes (225):
ABCC9, ACOT1, ACR, ACTL7A, ADAM10, ADRB3, ALAS1, ALAS2, ANGPTL3, ANKK1, ANKRD2, ANKRD62, ANXA1, APOBEC3H, APOC2, AQP8, ARGFX, ARL2BP, B3GNT5, BAHCC1, BCL2A1, BLTP1, BRINP3, BTBD1, BTNL2,
C10orf62, C11orf16, C16orf78, C1GALT1C1L, C22orf42, C5orf46, CADPS2, CAPN14, CARD16, CASP6, CATSPERD, CCNB1, CCR6, CD70, CDH10, CEACAM20, CEACAM8, CFAP119, CFB, CFP, CH25H, CHADL, CLDN5, CNKSR1, COL5A1,
COMMD8, COX4I1, COX7B2, CRBN, CXCR2, CYP2W1, DCTN6, DDTL, DENND6A, DHFR, DLX4, DNAJB13, DRD2, EFNA4, EHF, EIF2S2, ELFN2, ENPP6, EPHA10, ERFL, ETV2, EXOC3L1, FAM221B, FBLN7, FBXO7,
FGF16, FPR3, FSTL4, FXYD3, FZD1, GADL1, GALR3, GDNF, GJC2, GLUD2, GLYATL1B, GOLGA6L4, GPBAR1, GPR61, GZMM, H3-7, HAPLN2, HCLS1, IL1R1, IL1R2, IL31RA, IMPG2, INKA1, IRAG2, ITGA8,
JAGN1, KAZALD1, KCNE2, KCNE4, KLHL27, KLK13, LAMB4, LCNL1, LEP, LGSN, LINC02798, LITAFD, LOC124903233, LOXL4, LRP1, LRRN4, LTBR, MAFA, MAGEC3, MATCAP2, MISP3, MRPS5, MS4A15, MS4A4A, MT3,
MTLN, MUC22, MYH13, MYL7, MYO16, MYOG, NACA2, NELFCD, NGF, NHERF4, NUMBL, OCSTAMP, OLFM4, OR14A2, OR2A7, OR52N5, OR56A3, OR9A4, ORAI2, PAX5, PAX7, PCDHGA12, PCDHGC5, PDE6C, PIK3R6,
PIP, PLCXD3, PNLIPRP1, PNMA5, PNOC, PODN, PRDM16, PRDM6, PRPF3, PSCA, RASAL3, RBP4, RFPL3, RGS11, RGS4, RHAG, RILPL2, RING1, RIOK2, RNF214, RNPC3, RNPEPL1, ROM1, RPL36AL, S100A1,
SDR16C5, SDR9C7, SERPINA5, SERPIND1, SGSM3, SH2D7, SIAH3, SIGLEC5, SIX6, SLC26A4, SLC38A11, SLIT2, SLITRK6, SMIM47, SOAT2, SOHLH1, SOST, SOX13, SPAG9, SPDYE10, SPMAP1, SPNS2, SPRED3, SRRM3, SSBP2,
SYNPO, SYT15B, TDRD10, TENT5C, TEX52, THTPA, TMEM119, TMEM138, TMEM139, TMEM238, TMIE, TMIGD1, TPI1, TRIM7, TRIM74, TRPM5, TSPAN8, USP50, VEGFD, VWF, WDFY4, WNT4, YBEY, ZC3H12D, ZNF35
